Gene list: Genes Changed In Striatal Cholinergic Interneurons Of HdhQ111 Vs HdhQ20 PMID32681824
Species: Mus musculus
Database: Enrichr library HDSigDB Mouse 2021
Study: PMID:32681824
Set type: gene signatures collected for Huntington's disease research
Resource: https://www.hdinhd.org/

Genes (1511):
Zbtb10 Nbeal1 Ccnd2 Bag1 Anks1b Dgkh Nlgn1 Gphn Med9 Ptbp3 Kmt2a Thsd7a Yaf2 Hlf Plekha6 Adgrl2 Lsm12 Dpy19l4 Calm2 Selenom Garre1 Ubqln2 Tmod1 Ncaph2 Sel1l
Ppm1k Dda1 Nav2 Entpd7 Ythdf3 Bpnt1 Ttc7b Nbdy Ddn Klhl34 Psmb5 Rnf181 Snu13 Ubr5 Ppargc1a Cacna1b Tead1 Prpf8 Cnot7 Sgk3 Tro Tmem234 Rtn4rl1 Fgf14 Sytl5
Ndufa11 Trib3 Garem1 Slc38a2 Adamts3 Inka2 Eif5a Sntb2 Pigg Itgav Psap Acap2 Nisch Rbm27 Map4 Prpf40a Yeats2 Grin2b Gabrb1 Selenow Trpm7 Rfk Ncor1 Bach2 Mok
Med13 Mrpl40 Gria2 Dclk1 Fkbp3 Dlg2 Dctn2 Ryr2 Ino80d Pou2f1 Rundc3a Lhfpl2 Lrrk2 Wasl Cspp1 Cacna1d Abl2 Polr2m Tab3 Syap1 Ywhab Dop1a Tiam2 Zbtb34 Tcf12
Rictor Epm2aip1 Nfatc3 Myo9a Scn3a St8sia3 Mcrip1 Gli3 Pgap1 Dnajc3 Ptprd Setbp1 Zbtb38 Dag1 Tmx4 Gtf3c6 Lbh Nsd1 Plcl2 Selenop Kif26b Celf1 Atp6v0d1 Stk25 Cnr1
Lmo3 Ctbp1 Frrs1l Pmm1 Scn2a Ccm2 Macf1 Gpr88 Ppp1r3d Wwc1 Necab1 Nectin3 Vldlr Tnrc6b Tpgs2 Katnbl1 Prr14l Btbd6 Osbpl8 Hivep2 Secisbp2l Lyst Mdm2 Golph3 Klc1
Med30 Mff Selenoi Mbnl2 Idh3g Rnf187 Gtf2a2 Abca1 Shisa6 Siae Thap4 Erbin Mbd5 Usp9x Maml1 Neto2 Onecut2 Pank3 Sptan1 Dstn Prkaa2 Synpo2 Akap11 Ttyh2 Wbp2
Actn1 Gatm Slc7a14 Unc5c Map1a Gap43 Penk Cadm2 Ctsb Syt11 Manea Kcnip3 Fbxw5 Kcnh4 Spryd3 Cops6 Scn8a Dcaf8 Cd47 Xpr1 Pitpnm2 Foxp1 Mtch1 Tpbg Rsf1
Myt1l Ssr1 Atf6 Grik2 Atf7 Ptpa Lztr1 Bcr Sbf2 Nup98 Chrm1 Disp1 Tshz1 Sema6d Pdgfc Cox8a Sox6 Mrpl37 Il33 Jcad Ndufv2 Akap5 Rb1cc1 Kcnh1 Gjc3
Scube3 Sec24b Abhd2 Stt3a Nbas Pknox2 Rpl7a Ppp1r1b Vps41 Rev1 Lsm1 Plxdc2 Scmh1 Astn1 Igfbp6 Mrfap1 Zswim5 Cpsf6 Sh3glb2 Idh3b Egr3 Il1rap Ahnak Atad2b Rbbp9
Fkbp8 Atrx Tonsl Ran Ptms Ppp1r16b Man1a2 Ube2r2 Pde8a Tut4 Plaat3 Bloc1s1 Diaph1 Arhgap44 Nr3c2 Vapa Chgb Csmd2 Zc3hav1l Dusp28 Kat6a Usf3 Oaz1 Trappc1 Prox1
Tmem278 Aggf1 Btbd7 Nfib Adamtsl1 Spen Nedd4l Bnip3l Pcyt2 Ubxn2b Ctdsp2 Ttc3 Tenm2 Enah Ppp2cb Agap2 Specc1 Mbd6 Phf3 Filip1 Erf Mmp16 Itpr1 Peg10 Spred1
Tmem44 Cdip1 Cdk16 Ccnt2 Synpo Brd4 Tmsb10 Stxbp1 Eif4g2 Celsr3 Rora Scai Plag1 Myo5a Zfhx3 Lrig2 Vamp3 Dbn1 Utrn Ranbp2 Mbnl1 Nfasc Tmem158 Pcm1 Enpp5
Slc26a2 Acsl3 Dtd1 Dst Atl2 Oxsr1 Grm5 Zdhhc21 Hsd17b10 Yod1 Arpc4 Mrtfb Atf4 Ndrg3 Marchf7 Polr2f Lcor Ncoa3 Sp1 Ppm1l Trank1 Sstr3 Slc25a3 Gab1 Kdm6a
Vegfa Ncan Pcdh11x Atp2a2 Rpl18a Plagl2 Tgfb2 Baiap2 Eif2b2 Tob1 Matr3 Tnr Pno1 Ccdc88a Pithd1 Ankrd12 Fndc10l Tpm1 Rnf144a Trmt9b Fnbp1l Sema5a Kidins220 Lemd3 Slc25a11
Suds3 Ksr2 Akap9 Cep162 Gucy1a2 Wipf1 Znhit1 Kcnk2 Tmem167b Sema6a Lrp1b Togaram1 Nsmf Mpped1 Elk4 Ufc1 Dhx9 Tnik Ddit4l Adgrl3 Robo2 Ezh2 Mef2a Sod1 Gatad1
Fa2h Trerf1 Glg1 Rps6ka3 Tmem121b Pik3c2a Tasor Dach1 Setd2 Guk1 Prr12 Ncam2 Arhgap12 Stx12 Wwtr1 Foxp2 Enpp4 Higd2a Pacs1 Spock3 Wnt7a Fat3 Kcnj4 Hscb Vdac1
Slc44a5 Kmt5b Kcnq5 Limch1 Serbp1 Rabgap1l Ryr3 Hspa5 Peak1 Opa3 Chd7 Tmem35a Arhgap32 Kcnj2 Vegfb Mcf2l Plcb1 Inhba Rasgrp1 Ccne2 Cyld Virma Lats1 Pim2 Tet1
Chd9 Hnrnpab Arid1b Itpka Pcdh7 Ark2c Ltn1 Foxo3 Cacna2d1 Dync1h1 Shank3 Rexo2 Vapb Eif4h Snrnp40 Grm3 Rarg Skp2 Cops7a Jph1 Kcnd2 Slc24a2 Atp6v1g2 Tmem183a Erc2
Hacd3 Chl1 Gli2 Nol4 Pkm Fbxo32 Ndufb10 Hdac11 Kdm3a Rnf126 Actr1b Cirsr Sorbs1 Ranbp1 Ago2 Tmx3 Klhdc3 Nicn1 Dynlrb1 Ahsa1 Plxna2 Rreb1 Alkbh6 Actn2 Med28
Pura Lrrc27 Pde7b Tmem106b Kcna1 Zc3h13 Dmxl1 Epha4 Tcf25 Eif5b Asxl2 Gpx1 Stag2 Arid2 Ktn1 Grin2a Kctd1 Tanc2 Zxdc Cdk4 Ppp4r3a Hecw2 Rnf220 Map1lc3b Epn1
Mga Adra2a Fam135b Sft2d2 Cyb5a Krt9 Zmiz1 Huwe1 Shprh Pdk2 Tet2 Eif3g Nrn1 Txn2 Tnrc18 Prkch Kdm3b Psd3 Mdn1 Pum2 Mxi1 Pop5 Tle5 Gabarapl1 Coch
Foxo1 Wdr83os Cdk19 Kbtbd11 Stoml2 Mrpl30 Hhip Ost4 Kat6b Akr1a1 Tmem245 Ncoa6 Satb1 Txndc17 Sparcl1 Ddx3x Wsb2 Celf5 Lamtor1 Tppp3 B3galt5 Cxxc1 Phtf2 Phip Lin54
Zbtb44 Sertad4 Ttbk2 Lrrc8b Strn Cd4 Ids Jmjd1c Arpp19 Plp1 Socs6 Isca1 Ccdc39 Ccno Copz1 Atxn7l3b Adam22 Swt1 Rab3a Tmem178b Ash1l Slc25a4 P4ha1 App Mtfr1l
Hp1bp3 Igf1r Rab6a Ptprs Rab3c Zcchc14 Spry2 Id3 Rpl4 Gsk3b Xrn2 Trappc3 Ywhah Cfdp1 Kifbp Ech1 Puf60 Med25 Rgs17 Drd1 Flrt3 Ncoa1 Tenm3 Tmem53 Celf2
Mib1 Cacnb4 Ldha Tsc22d1 Wnk1 Aldoa Nrp1 Lrrc10b Mllt3 Clip1 Pds5b Arfip2 Avpi1 Dip2b Gpm6b Psmb6 Usp24 Mospd3 Ndufa10 Smarca4 Cecr2 Gsk3a Atxn7 Opalin Fhl1
Edf1 Psmd3 Zbtb7a Ccdc71 Vps4a Ndufs7 Rfx7 Mtf2 Gdi1 Cdr1 Srgap1 Kcnip2 Alg11 Rlim Zfp41 Pdzd2 Gstm2 Cep295 Syne1 Nin Ednrb Rab2a Coq5 Fdx2 Arhgef4
Peg3 Bex3 Ntrk3 Ccsap Cox6b1 Zc3h12c Fbrs Eid1 Dcc Samtor Ywhae Pou3f1 Itgb8 Dusp18 Mllt11 Slc30a10 Kcnab2 Prkca Stxbp5l Pigm C1qbp Flywch1 Klhl7 Psme1 Dab1
Nudt3 Gxylt1 Gpm6a Atp6v1c1 Hook3 Ascc3 Man2a1 Rcan1 Lrguk Slc25a19 Cbx5 Gpr155 Rprml Pls1 Dlg1 Bloc1s6 Trps1 Prcc Nfia Pxdn Reep3 Zhx2 Nfat5 Zdhhc20 Zdbf2
Mapk3 Ddx6 Arl5b Nr6a1 Ewsr1 Kcnh5 Hook1 Plk2 Zbtb18 Kalrn Etv1 Dock4 Foxn2 Psmd8 Fndc3b Ecsit Dnmt3a Ypel2 Elovl2 Cdkl5 Id4 Rdx Aaas Sharpin Trim71
Wipf3 Ccdc47 Zc3h6 Thrb Rpl36al Rnf208 Ryr1 Lrpprc Afdn Cpeb2 Dicer1 Rpph1 Pgbd5 Scaper Abhd13 Calr Fnip1 Brcc3 Bcl11a Homer1 Anapc5 Ap3s2 Rwdd1 Hpcal4 Tmem131
Lmo7 Tspoap1 Cpeb3 Phkg2 Ptchd1 Rc3h1 Sdccag8 Mlip Bmpr1a Pacrg Smarca2 Fam78a G2e3 Tet3 Ttyh1 Lrrn2 Sirt3 Stc1 Arhgef12 Rab36 Ank3 Tnrc6c Acot13 Cnih2 Sh2b3
Herc2 Lmbrd1 Pfn1 Cmas Ubr4 Stox2 Dnajc13 Rorb Tlcd4 Ric1 Nt5m Nhsl2 Aebp2 Cuta Paip2 Npas2 Ptcd2 Uqcrc1 Gabrb3 Mideas Znrf3 Lrp1 Cdk13 Pter Aplp2
Lamc1 Dock7 Ube2q2 Birc6 Ptch1 Ephb1 Tcaf1 Tcf7l2 Kdm5a Pcsk2 Bcor Adora2a Gnai2 Pnck Atp8a1 Pum1 Slc30a7 Mtmr10 Gpd1 Atxn1 Map7d1 Dusp11 Sirpa Itsn2 Pbx1
Rfx1 Foxk1 Scamp1 Fry Abhd8 Gabrg3 Lzts3 Spock1 Cnot6 Gria3 Dennd4c Tm9sf2 Uqcr10 Cltc Ube3a Larp4 Ccnj Atp2b1 Bmpr2 Ppp1r9a Svil Rarb Kmt2e Wdr45 Vps29
Fgd4 Slc1a3 Vps13b Gna11 Tspyl2 Fgfr3 Tfe3 Mycbp2 Chst1 Ptpn12 Carf Atp2b2 Banf1 Dtx3 Capzb Snrnp200 Map3k1 Nceh1 Get3 Tln2 Inppl1 Lingo3 Syt1 Dync2i2 Chchd10
Baz2b Rit2 Srm Kcnn3 Slitrk4 Nfix Il1rapl1 Bahcc1 Ubl4a Rrp1 Prkaca Naa15 Ahctf1 Fermt2 Slc4a4 Klc2 Pdzd11 Fez1 Tnrc6a Rffl Dus3l Ctnnd1 Frmd4b Rbm26 Emc4
Apoe Carhsp1 Morn4 Lynx1 Dnal1 Nedd4 Prelid1 Sox8 Ssu72 Syncrip Kcnv1 Dcp1a Tjp1 Clstn1 Pabpc1 Lmbrd2 Tom1l2 Akap8 Map2k1 Hspbp1 Ift27 Got1 Bbx Camk4 Lrrtm2
Cntn1 Kremen1 Uggt1 Negr1 Ro60 Slc7a2 Plk5 Fam184b Ano3 Cep290 Mrpl4 Ppargc1b Tns1 Clasp1 Kcnb1 Scamp3 Fcho2 Ppp2r5b Sirt2 Tpgs1 Ccndbp1 Kcna4 Btbd2 Epc1 Cdc16
Cbx2 Man2a2 Gid4 Slc1a2 Spata13 Ikzf4 Lrp8 Hrk Sf3b1 Zfhx2 Brwd3 Atp6v0a1 Wdfy3 Capns1 Iscu Nefl Ndrg4 Gnb1 Slc4a8 Ppdpf Hic2 Ptpn4 Ddx39b Tenm4 B3galt1
Rapgef2 Nipbl Ckap5 Coa6 Dennd1b Cacybp Pikfyve Mea1 Rev3l Fkbp1a Csmd1 Neto1 Sptbn1 Rnf10 Ankrd28 Desi2 Gapdhrt2 Nbea Lnpep Nup153 Lrrc7 Taf4 Nbr1 Aff4 Dnajb14
Bcl11b Cttnbp2 Aff1 Camta1 Kdm6b Igfbp5 Pcyox1 Snrpn Arl8a Ttll4 Lgr4 Rab12 Marchf6 Klf9 Scn1a Ctdspl Marf1 Nrcam Gpr6 Il6st L1cam Gabarap Bsn Slc25a37 Adam17
Vamp2 Smg1 Rmnd5a Fam76b Mbp Paics Ube2m Egr1 Phc3 Sdhaf4 Cep350 Herc1 Usp32 Gng3 Diras1 Aurkaip1 Rbfox1 Dzank1 Eif4a1 Smad3 Adra2c Vps13c Gng10 Nptx1 Tacc1
Thra Pwwp2a Atg7 Elob Adam10 Sfxn3 Rab8a Psmb2 Pdhb Kcnma1 Slitrk2 Cdk7 Arhgdia Arid1a Ankrd33b Kcna2 Rab5c Ddx5 Shc3 Stard13 Gulp1 Unc80 Thop1 Tcf4 Slk
Nfic Fut9 Psmd2 Chst15 Slc39a10 Kcnab1 Rab11b Cfl1 Trnp1 Ptov1 Atl3 Sptb Abca5 Cox5a Ptpre Ptges3 Hipk4 Sacs Slc22a23 Vps13a Mllt10 Usp2 Pdia3 Per3 Med13l
Ago3 Gpr26 Cacna1i Kmt2d Ildr2 Pigc Zwint Ubr3 Slc38a4 Cibar1 Robo1 Samd8 Ntrk2 Nrbp1 Bri3bp Kbtbd8 Ramp1 Cep85l Wipi2 Ric8b Ak1 Prps1 Phldb1 Pcbp2 Rgs7bp
Ankrd63 Pitpna Dynll2 Canx Shisa7 Otub1 Norad Acvr2a Aamp Zfhx4 Lamtor5 Rpl6 Arhgap21 Gpr158 Crtc3 Zdhhc17 Pds5a Syt6 Fibp Arfgef1 Zcchc24 Atp6ap2 Gpr146 Fam184a Mrps21
Ccdc92 Sorl1 Vps37b Acd Cltb Snapin Dgki Scand1 Golgb1 Plce1 Dusp14 Fbxo44 Scn4b Kat2a Clock Purb Tuba1a Lpgat1 Pou2f2 Atrn Ywhag Romo1 Nvl Tnks2 Pus10
Brms1l Coxfa4 Ube2b Pnkd Prrc2c Notch2 Celsr2 Rnf150 Zyg11b Arl2bp Alcam Ubxn6 Cacnb3 Sf1 Raver2 Pik3r1 Gnb2 Cyc1 Auts2 Dffa Dmwd Sh3rf2 Fkbp9 Mier3 Chd2
Ypel3 Braf Snx12 Arpc5 Cfap410 Map2k2 Sdr39u1 Nexn Rab5b Pde10a Tasor2 Cpeb4 Unc79 Fam107a Sh3bp1 Pik3c2b Galt Serp2 Mfap3 Ubr2 Kif5b Rgs8 Slc35f3 Pde8b Arid5b
Rcor1 Snapc2 Tmod2 Smim8 Mat2a Napa Slc30a9 Fut10 Magee1 Sik3 Trip12 Pag1 Pcf11 Cfap36 Etnk1 Mn1 Dscaml1 Cdc5lrt1 Ankrd26 Prdx2 Poldip2 Arpp21 Sall1 Sv2b Htr1b
Serinc1 Eef1g Ccar1 Csmd3 Wasf2 Dnpep Mrpl34 Taf15 Tent2 Rasal2 Tpt1 Sipa1l1 Cplx1 Opa1 Pkp4 Cox6a1 Fras1 Vcpip1 Trio Fyco1 Etv5 Naa60 Spop Sh3bgrl3 Tspan14
Pkd1 Bdp1 H2az1 Ncor2 Ncam1 Kctd16 Eif3i Serpini1 Mprip Pskh1 Rpl35rt Atrnl1 Abcc1 Taok1 Cbx7 Caprin1 Bcl2l2 Sra1 Myl12b Creb1 Dlgap2 Son Slc72a1 Pcna Lsamp
Sumo1 Ubr1 Smc3 Clmn Pttg1ip Zbtb37 Rai1 Itgbl1 Dnm3 Pcdhgb7 Ank2 Gse1 Nrgn Nrxn3 Prkar1b Slc6a1 Gas7 Aip Xkr6 Unc13c Zswim6 Klf3 Meis3 Kdm7a Dnaja3
Xkr4 Cacna1e Psma6 Pip4p2 Ngef Zfp957 Ppfibp2 Slc16a7 Cpd Nr3c1 Slc5a3 Zeb2 Zbtb41 Abhd11 Chtop Tubb2a Zbtb20 Sall3 Meis2 Sult4a1 Tm9sf3 Hsp90b1 Rab1b Itgb1 Ddx3y
Peli2 Abcd3 Lrp6 Chd1 Calm3 Asb8 Epha7 Pcdh9 Dock3 Xrn1 Eml2 Cwc15 Syt4 Cend1 Paip2b Smchd1 Arf1 Adcy5 Ylpm1 Entpd1 Gpam Kcnh7 Pde4dip Mlf2 Amotl2
Trim25 Apc Ankhd1 Tmc7 Cdk5 Vps13d Hmga1 Mfn2 Dot1l Zzef1 Ppp1ca Creb5 Serinc3 Rfx3 Idh3a Rbm3 Slitrk5 Fus Tpp2 Slc30a1 Arl6ip4 Ndufb8 Ube2q1 Strbp Jarid2
Ep300 Zfp36l2 Srgap3 Hsbp1 Kmt2c Elp5 Mrpl52 Qser1 St18 Arrdc3 Gabpb2 Slc44a1 Smg7 Arhgap5 Prr5l Clns1a Cx3cl1 Fryl Skil Sgta Rps15 Map3k2 Epc2 Elf2 Kxd1
Pbrm1 Kcnj10 Sorbs2 Acvr1c Ubl7 Ntan1 Diaph2 Ttc39b Habp4 Ppp3ca Sdcbp Tspan13 Traf3 Gprin3 Rnf169 Mrpl17 Jam3 Nabp2 Ubn2 Cript Rabl6 Cacna1c Mettl22 Crebbp mt-Nd5
Pcdh17 Rab6b Sfpq Rtl8a Cacng4 Tab2 Pclo Ivd Snap47 Tmem126a Zfp36 Plxna4 Pomp Syt14 Bmp2k Mobp Zkscan8 Pkn2 Elmo1 Ndufs8 Tgfa Rc3h2 Slc2a13 Mal Cmya5
Dctn5 Prkce Lrba Pcdh1 Ndufs4 Sort1 Pcp4l1 Usp53 Esd Klhl42 Timm8b
